Organism: Homo sapiens
Source: Enrichr library L1000 Kinase and GPCR Perturbations
Set type: genes differentially expressed after knockdown, knockout, mutation or overexpression of the named gene
Resource: https://clue.io/

Up-regulated or higher (300):
BMP3, OPRM1, CDK13, NF2, CST1, IL5RA, FER1L4, SNTB1, PCDH11Y, STIMATE, DAG1, IL1R2, METTL8, SLCO5A1, ZNF654, CYB561, BEST1, ARID5B, OR2F2, GRIN2B, MIA, DYNLRB1, HTR2A, AFAP1, GTF2F1,
EIF4E2, TOP3B, XYLB, ARFRP1, ABL1, SPPL2B, RNF17, ZNF132, OSBPL7, LAD1, EGFR, MYH8, RGS12, MYOM2, CNBP, ZSCAN12, CCT8, POFUT2, ZNF816, SLCO1A2, DELEC1, OGT, SEC63, ANK3, DNAAF5,
POT1, COQ8A, GRIN2A, RPS15, SCAND2P, RPL32, RPL19, TMBIM1, EGR1, GPR45, SLC5A4, MKRN3, NBR2, NDST3, CCDC144A, RS1, RAD50, KCNG1, FGF2, OPRK1, MTMR12, KNL1, CDH4, SPATA31F2P, RRP12,
MSI1, IFITM3, CD28, ZNF337, PLSCR2, ROBO4, IBTK, RRP9, SLITRK2, DPH5, MTX2, LRRC40, COPS7A, GBX1, SHOX2, CDH7, MSL3, SLC2A8, ZNF614, DYSF, NPY4R, RIOK2, MED6, ZNF667, PEX5L,
C1orf50, PQBP1, PLEKHJ1, GSTZ1, PTBP1, CTSG, RXRB, TRAPPC2L, DNAH3, ENTREP2, RBBP6, CCR7, CDY1, GALNT1, CSNK1G1, PGAM1, LOC100507284, HESX1, ACOXL, NDNF, LRRTM4, OCLM, ST6GALNAC2, BMS1, SLC6A3,
MMP26, USP27X, RAB2A, SLC4A10, CTLA4, TUBA1B, HTR1E, TSBP1, ZNF701, RREB1, WSCD2, SLC9A3, ERCC5, FKRP, RAPSN, TOX4, BRCC3, ZNF787, LINC00837, UCN, DBT, KRT84, FBXW4, ZNF208, TAS2R10,
PIGB, RABL6, ADAMTS20, UQCC1, LRRTM2, SHISAL1, CCT8L2, CRHBP, EIF2B2, TRBV10-2, OTUD3, TMEM120B, OSBPL1A, SLC1A6, MAP2K2, CASP2, THAP9, HCRTR1, CSTF3, AICDA, ICAM3, TNKS, TAS2R1, CZIB, DRICH1,
KIR3DX1, GAPDHS, ISOC2, GOLGA1, HNRNPA3P1, RAB21, HS3ST1, GCFC2, FAM174B, DNAJC6, MYBBP1A, GSC2, LOC100127886, RALYL, BBS9, JPH3, ULK4, RNPS1, CTAGE1, KRT33B, PMS2P3, IL36G, SETBP1, KCNV1, PCDHB3,
NACA2, DEDD, COX6A2, LSM7, OR2W1, TFAP4, COX6A1, ARL14, MLLT10, MAMLD1, GLRB, CXCL2, GCM2, PUS3, HACL2, PPARGC1A, GCC1, TLN2, EIF4A2, IFNA8, MAU2, IDS, MYO1C, PSME3IP1, KHDC4,
ZFP64, POU3F2, JAG1, TEX12, DLGAP4, HCG4, AGBL3, RPL37A, FSCN2, AIRIM, DLGAP2, IGH, DTWD1, THTPA, MTMR6, EFNB1, PTCD1, FOXJ3, EEF1A1, SOX18, RPS10, ASCL2, DLGAP1, PPIA, RTRAF,
FOXJ2, TARS2, PCDH11X, MYOZ2, DUSP21, SSX7, ERC2-IT1, ANGEL1, THPO, CEP41, NRIP2, ZNF355P, DIP2A, RPL36AL, PPARD, PHAF1, CLDN8, ADAM3A, ITPK1, B9D2, TFG, PDE12, ZNF692, EFR3B, MSH4,
SMG7-AS1, ZNF669, CABP1, TNNT2, MPPE1, RBKS, GABRG2, TASL, TCFL5, WRNIP1, BCKDHB, GEMIN2, SNIP1, GPR88, NUP54, GNG7, RPL13A, FAM182B, ANKMY1, PHF24, RORB, TWNK, TRPM3, TIGD6, PCDHGA8

Down-regulated or lower (300):
RO60, SQSTM1, ARMH3, KLRD1, PTPN21, RXFP3, SMR3B, APOBR, PFKFB4, CASQ1, GRM1, CASP7, EIF4G3, PATZ1, PARVA, TNFRSF21, ATP8A2, CDC25A, PRDM10, TRD, HMCES, TSSK2, DGCR5, RCE1, GP2,
TMPRSS2, ERAP1, SMARCB1, DSCC1, PRSS50, RGS10, LILRB3, CREBZF, PGRMC1, LIMK1, HNRNPH3, SACK1E, CSDE1, MMP27, RBM38, CS, AMPD3, NRIP1, KLRG1, PAX4, TRABD, TRPM2, ZNF235, AMOT, KIF18A,
ICAM5, MPPED2, ZNF75D, PMF1, CCSER2, LRRC14, NUP88, JADE2, CLEC10A, TM2D1, STAU2, FAM110D, MASP1, ARSB, RAB23, NHLH1, SLC39A1, SLC16A7, SUZ12, FOXB1, KLHDC2, SAA3P, JAK3, DALRD3, MIA2,
MATCAP2, MID2, GJA3, PHF8, TMEM121, VCPIP1, MNAT1, CDKL5, COL8A2, RECK, SRSF2, SHOC2, GRID2, ILKAP, PSMD7, RHD, PHTF1, WNT5A, DYNLT3, RNF8, SGK2, TYRO3, RHBDF2, TBCC, TEX10,
TSPAN4, MARK2, FAF2, STAP2, PKD2L1, CPT1A, NVL, PHF2, SAR1A, USP47, ME1, RAB5A, INS, TTC39A, LCN1, FABP2, MAN1A2, TRPC4, NEUROG3, FHOD3, IKBKG, KCNAB3, MNX1, EMID1, NPAP1,
LYZL6, DLX4, SALL2, DHX8, MKLN1, CYTH4, TMEM109, WSB1, ZNF143, TNFRSF25, EMC9, TSSK1B, KLRK1, EFNA2, CLK3, MILR1, ID2B, ECHDC3, NCR2, KIAA0485, JAKMIP2, RMND1, TATDN2, DBNDD1, ESRP2,
SH3TC1, REG3A, UBE2L6, PRUNE1, TMCO1, ADAM11, GLRA1, SPTA1, DLG3, PDE5A, DACT1, TIAM1, TRIM17, OGFR, CTCF, CNOT3, GFRA2, FEM1B, KLK13, SFSWAP, MIR22HG, GRK2, AIFM1, EPB41L4A-DT, RHOV,
HBB, POLR2C, TAP2, NT5M, NKRF, KCNK13, ACKR4, DHFR, ESR1, CCNP, PKMYT1, SLITRK5, GPR107, TRNAU1AP, IFT20, APBB1, CEBPA, NR5A2, BRS3, KDELR2, RBMY2FP, SLC19A3, MGMT, USP33, PREX2,
MPP2, SCRN1, VPS28, CPE, GORASP1, ZMYM4, HOXD1, CCND3, NKX6-1, POU3F4, SV2A, COG2, SNX16, ANKRD53, PANK4, COX8A, SLC26A6, ATG14, SNX29, ELK4, TECTA, RRM2, IGLV6-57, HEATR3, SPATA6L,
LOC100093698, PMM2, EXOG, RAD21, ZFTRAF1, SCN1B, MIP, SLC35D2, NCDN, MGAT4A, DAZAP2, ARHGEF15, STUB1, SETD4, TRPC7, TMC6, CEP70, MIIP, ABCC9, VWF, GMNN, AP1G1, UXS1, IMPDH1, KLF12,
ETFB, ACVR2A, CHRM2, GZMB, PADI4, GET1, CENPT, CYRIA, CPA2, JPH2, DOLK, MAP3K9, POGK, MAP6D1, MAPK8, RBM8A, HIPK1, FGFR1, GDAP2, PHLPP2, BMPR1B, PRMT7, CYP51A1, KRT38, FILIP1L,
H4C5, NOX1, M6PR, GABPB1, TRIM10, IL13, AFF4, FOXE3, PYGO1, PLEKHH3, EPB41L2, ASMT, SORT1, SAFB2, HOXB7, SBSPON, C1orf35, IFNAR1, ZNF253, ZNF318, HACD1, SLC52A1, PRDM13, TRAK2, TAAR3P

Gene set: FER knockdown 96h A375
